Gene list: Chlorhexidine (diacetate)_CFPAC-1
Species: Homo sapiens
Database: Harmonizome dataset Tahoe Therapeutics Tahoe 100M Perturbation Atlas
Description: Chlorhexidine (diacetate) perturbation in CFPAC-1 cell line (Tahoe Therapeutics)
Set type: drug perturbation
Association: gene-drug perturbation associations by differential expression of gene following drug perturbation
Measurement: gene expression by RNA-seq

Increased expression (100):
- NAMPT (nicotinamide phosphoribosyltransferase)
- LAMB3 (laminin subunit beta 3)
- FAM13A (family with sequence similarity 13 member A)
- FHIP1A (FHF complex subunit HOOK interacting protein 1A)
- TSC22D2 (TSC22 domain family member 2)
- HLA-B (major histocompatibility complex, class I, B)
- APOL2 (apolipoprotein L2)
- SPTBN1 (spectrin beta, non-erythrocytic 1)
- HIF1A (hypoxia inducible factor 1 subunit alpha)
- MUC4 (mucin 4, cell surface associated)
- CCNY (cyclin Y)
- NPEPPS (aminopeptidase puromycin sensitive)
- NDRG1 (N-myc downstream regulated 1)
- SPAG9 (sperm associated antigen 9)
- SMAD3 (SMAD family member 3)
- HNRNPA1 (heterogeneous nuclear ribonucleoprotein A1)
- SLC2A1 (solute carrier family 2 member 1)
- RPL35A (ribosomal protein L35a)
- SMURF1 (SMAD specific E3 ubiquitin protein ligase 1)
- NUP58 (nucleoporin 58)
- GPRC5A (G protein-coupled receptor class C group 5 member A)
- SEMA4B (semaphorin 4B)
- ANKRD11 (ankyrin repeat domain 11)
- HMGA1 (high mobility group AT-hook 1)
- KMT2E (lysine methyltransferase 2E (inactive))
- HLA-A (major histocompatibility complex, class I, A)
- DHX15 (DEAH-box helicase 15)
- ZNF292 (zinc finger protein 292)
- WAC (WW domain containing adaptor with coiled-coil)
- HNRNPU (heterogeneous nuclear ribonucleoprotein U)
- TPT1 (tumor protein, translationally-controlled 1)
- ANXA11 (annexin A11)
- MXD1 (MAX dimerization protein 1)
- ESYT2 (extended synaptotagmin 2)
- FAM162A (family with sequence similarity 162 member A)
- PADI1 (peptidyl arginine deiminase 1)
- CIB1 (calcium and integrin binding 1)
- MCL1 (MCL1 apoptosis regulator, BCL2 family member)
- KANSL1 (KAT8 regulatory NSL complex subunit 1)
- OSBPL9 (oxysterol binding protein like 9)
- TRIO (trio Rho guanine nucleotide exchange factor)
- PDGFC (platelet derived growth factor C)
- KIRREL1 (kirre like nephrin family adhesion molecule 1)
- PTTG1IP (PTTG1 interacting protein)
- ITGB4 (integrin subunit beta 4)
- HNRNPH1 (heterogeneous nuclear ribonucleoprotein H1)
- PABPC1 (poly(A) binding protein cytoplasmic 1)
- GANAB (glucosidase II alpha subunit)
- RAB6A (RAB6A, member RAS oncogene family)
- PGK1 (phosphoglycerate kinase 1)
- PLAU (plasminogen activator, urokinase)
- ANXA4 (annexin A4)
- RAB8B (RAB8B, member RAS oncogene family)
- TNFAIP2 (TNF alpha induced protein 2)
- SFPQ (splicing factor proline and glutamine rich)
- BTAF1 (B-TFIID TATA-box binding protein associated factor 1)
- OGA (O-GlcNAcase)
- MYL6 (myosin light chain 6)
- ADAM8 (ADAM metallopeptidase domain 8)
- ERO1A (endoplasmic reticulum oxidoreductase 1 alpha)
- CFB (complement factor B)
- PDPK1 (3-phosphoinositide dependent protein kinase 1)
- DYRK1A (dual specificity tyrosine phosphorylation regulated kinase 1A)
- KLF6 (KLF transcription factor 6)
- RBCK1 (RANBP2-type and C3HC4-type zinc finger containing 1)
- GPBP1L1 (GC-rich promoter binding protein 1 like 1)
- PNPLA8 (patatin like domain 8, phospholipase A2)
- CP (ceruloplasmin)
- SF3B1 (splicing factor 3b subunit 1)
- ARRDC3 (arrestin domain containing 3)
- TACSTD2 (tumor associated calcium signal transducer 2)
- CD47 (CD47 molecule)
- STRN3 (striatin 3)
- TNIP1 (TNFAIP3 interacting protein 1)
- FLNB (filamin B)
- RBM39 (RNA binding motif protein 39)
- GPCPD1 (glycerophosphocholine phosphodiesterase 1)
- WDR45B (WD repeat domain 45B)
- FRMD5 (FERM domain containing 5)
- TRA2A (transformer 2 alpha homolog)
- WSB1 (WD repeat and SOCS box containing 1)
- RPL23 (ribosomal protein L23)
- UGCG (UDP-glucose ceramide glucosyltransferase)
- ATP13A3 (ATPase 13A3)
- FNDC3B (fibronectin type III domain containing 3B)
- TXNRD1 (thioredoxin reductase 1)
- FAT1 (FAT atypical cadherin 1)
- RNF213 (ring finger protein 213)
- USP3 (ubiquitin specific peptidase 3)
- B4GALT4 (beta-1,4-galactosyltransferase 4)
- CUL3 (cullin 3)
- QKI (QKI, KH domain containing RNA binding)
- TGM2 (transglutaminase 2)
- CALR (calreticulin)
- HELZ (helicase with zinc finger)
- PPP1R15B (protein phosphatase 1 regulatory subunit 15B)
- SMG7 (SMG7 nonsense mediated mRNA decay factor)
- CEMIP (cell migration inducing hyaluronidase 1)
- ETS2 (ETS proto-oncogene 2, transcription factor)
- GRB10 (growth factor receptor bound protein 10)

Decreased expression (100):
- GAPDH (glyceraldehyde-3-phosphate dehydrogenase)
- MT2A (metallothionein 2A)
- TMSB4X (thymosin beta 4 X-linked)
- ITGA2 (integrin subunit alpha 2)
- APLP2 (amyloid beta precursor like protein 2)
- AHNAK (AHNAK nucleoprotein)
- ALCAM (activated leukocyte cell adhesion molecule)
- ASPH (aspartate beta-hydroxylase)
- ERRFI1 (ERBB receptor feedback inhibitor 1)
- MMP7 (matrix metallopeptidase 7)
- EIF1 (eukaryotic translation initiation factor 1)
- DCBLD2 (discoidin, CUB and LCCL domain containing 2)
- ITGB1 (integrin subunit beta 1)
- HSP90B1 (heat shock protein 90 beta family member 1)
- ARHGAP5 (Rho GTPase activating protein 5)
- PTMA (prothymosin alpha)
- ACTG1 (actin gamma 1)
- LAMC2 (laminin subunit gamma 2)
- IGFBP3 (insulin like growth factor binding protein 3)
- AKAP12 (A-kinase anchoring protein 12)
- FTL (ferritin light chain)
- PKM (pyruvate kinase M1/2)
- KRT19 (keratin 19)
- MAP1B (microtubule associated protein 1B)
- CDCP1 (CUB domain containing protein 1)
- MYOF (myoferlin)
- VCL (vinculin)
- NPM1 (nucleophosmin 1)
- BZW1 (basic leucine zipper and W2 domains 1)
- TFPI (tissue factor pathway inhibitor)
- SP100 (SP100 nuclear body protein)
- POTEF (POTE ankyrin domain family member F)
- ZSWIM6 (zinc finger SWIM-type containing 6)
- NABP1 (nucleic acid binding protein 1)
- DSG2 (desmoglein 2)
- ITGA6 (integrin subunit alpha 6)
- ATP1B1 (ATPase Na+/K+ transporting subunit beta 1)
- PHF3 (PHD finger protein 3)
- UBC (ubiquitin C)
- MT1X (metallothionein 1X)
- YWHAZ (tyrosine 3-monooxygenase/tryptophan 5-monooxygenase activation protein zeta)
- RPS2 (ribosomal protein S2)
- LOC112694756 (uncharaterized LOC112694756)
- RRBP1 (ribosome binding protein 1)
- RPS6 (ribosomal protein S6)
- RAB7A (RAB7A, member RAS oncogene family)
- TOP2A (DNA topoisomerase II alpha)
- CANX (calnexin)
- BRIP1 (BRCA1 interacting DNA helicase 1)
- HSPA5 (heat shock protein family A (Hsp70) member 5)
- PDIA3 (protein disulfide isomerase family A member 3)
- SAMD9 (sterile alpha motif domain containing 9)
- PARP14 (poly(ADP-ribose) polymerase family member 14)
- ZFP36L1 (ZFP36 like 1 zinc finger CCCH-type)
- ARL6IP1 (ARL6 interacting reticulophagy regulator 1)
- APOL1 (apolipoprotein L1)
- GOLGB1 (golgin B1)
- BRD2 (bromodomain containing 2)
- OSMR (oncostatin M receptor)
- TJP1 (tight junction protein 1)
- RPL19 (ribosomal protein L19)
- NUMB (NUMB endocytic adaptor protein)
- MAML2 (mastermind like transcriptional coactivator 2)
- NPC1 (NPC intracellular cholesterol transporter 1)
- SLC6A14 (solute carrier family 6 member 14)
- RCOR1 (REST corepressor 1)
- NRG3 (neuregulin 3)
- GNAS (GNAS complex locus)
- LAMA4 (laminin subunit alpha 4)
- TPM4 (tropomyosin 4)
- VEGFA (vascular endothelial growth factor A)
- TBC1D8 (TBC1 domain family member 8)
- CAPN2 (calpain 2)
- IQGAP1 (IQ motif containing GTPase activating protein 1)
- SYNE2 (spectrin repeat containing nuclear envelope protein 2)
- ETS1 (ETS proto-oncogene 1, transcription factor)
- GFPT1 (glutamine--fructose-6-phosphate transaminase 1)
- FTH1 (ferritin heavy chain 1)
- ERBIN (erbb2 interacting protein)
- LRRFIP1 (LRR binding FLII interacting protein 1)
- NPAS2 (neuronal PAS domain protein 2)
- LY6E (lymphocyte antigen 6 family member E)
- AHR (aryl hydrocarbon receptor)
- ACBD3 (acyl-CoA binding domain containing 3)
- MCU (mitochondrial calcium uniporter)
- IFIT3 (interferon induced protein with tetratricopeptide repeats 3)
- ZC3H11A (zinc finger CCCH-type containing 11A)
- STK17A (serine/threonine kinase 17a)
- TAGLN2 (transgelin 2)
- SLC38A2 (solute carrier family 38 member 2)
- CALM1 (calmodulin 1)
- JMJD1C (jumonji domain containing 1C)
- STAT1 (signal transducer and activator of transcription 1)
- ABL2 (ABL proto-oncogene 2, non-receptor tyrosine kinase)
- LAMB1 (laminin subunit beta 1)
- HDLBP (high density lipoprotein binding protein)
- TXNIP (thioredoxin interacting protein)
- CCNI (cyclin I)
- CLIC4 (CLIC family member 4)
- STC1 (stanniocalcin 1)
